# KANK3

Organism: Homo sapiens
Source: CM4AI KOLF21J CRISPRi Gene Perturbation Atlas, Harmonizome

Up-regulated genes (253):
ABCC9, ABHD1, ACAD11, ACOT11, ACTL8, ADH7, ADPGK, AGR2, ALOXE3, ANKS4B, ASB4, ASMT, BCO1, BEND7, BID, C11orf91, C17orf114, C6orf163, CA6, CACNG1, CALCR, CAPN9, CASS4, CBLN3, CCR8,
CD5, CD55, CD79A, CD96, CES4A, CFAP141, CFHR3, CFL1, CGN, CHRNA6, CHST5, CIST1, CLRN2, CNMD, CPO, CRIP1, CRYAA, CSF1R, CST7, CSTL1, CTF1, CTNNA3, CYP4B1, DHRS1, DHRS7,
DIPK1C, DLL4, DLX2, DNAAF10, DNAH12, DNAJB13, DRC12, EDN2, EFCAB3, ENDOG, ERMARD, ETF1, EXTL1, FAM111A, FAM193B, FAM240A, FBP2, FBXL3, FBXO10, FBXO39, FGF9, FOSB, FOXF2, FTCDNL1, GALNT5,
GBA3, GCKR, GDF10, GDPD3, GFY, GGT5, GGTA1, GJB3, GJC2, GP1BA, GP2, GPC6, GPR149, GPR35, GPR55, GPR61, GPR68, GRIA2, GSC2, GTSF1, HEATR3, HES4, HEY1, HHEX, HLA-DQB2,
HMGCS2, HMX1, HNRNPR, HPR, HS1BP3, HSPB1, ICAM2, IFT172, IFT22, ISL2, ITGB3BP, ITK, IZUMO4, KCNMB1, KIF12, KIF27, KIF2B, KIF4B, KLHL11, KLHL6, KLRF1, KLRK1, KRR1, LAIR1, LCT,
LGALS4, LGALS9, LHX2, LMOD2, LOXHD1, LTB, MAB21L3, MAP3K7CL, MEIKIN, MRPS21, MS4A4A, MUC1, MUCL3, MYL4, MYMK, MYO1G, MYPN, NASP, NDRG1, NGB, NHLH1, NLRP6, NMUR1, NOX1, NPIPB15,
NSG2, NSUN6, NT5DC4, NUCB1, NUTM2D, NXPH4, OAF, OPRK1, OR1A1, OVCH1, OXGR1, PAK4, PAX7, PCDHB10, PCYT2, PEAR1, PHB2, PIRT, PITX3, PLGLB1, PMP2, POPDC2, PPP2R3B, PRICKLE4, PRPH,
PRR23C, PRR36, PRR4, PRSS36, PRXL2A, PSORS1C2, PTHLH, PXT1, R3HDML, RAPSN, RGP1, RGPD3, RIN3, RSL1D1, RSPO1, RTL4, RUSC2, SAG, SARAF, SCARA3, SEC63, SELPLG, SENP8, SEPHS1, SERPINA11,
SERTM2, SHC2, SHC4, SIRPB2, SKIL, SLC12A3, SLC22A25, SLC22A7, SLC2A7, SLC38A11, SMARCB1, SMCO3, SNPH, SPAG6, SPATA2, SPEF1, SPP2, SSTR5, ST3GAL4, STS, SVBP, SYT5, SYTL4, TAF15, TBC1D15,
TDRD10, TECTB, TERB1, TEX13D, TEX36, TEX38, THPO, TMCO5A, TMEM132D, TMEM235, TMEM269, TNFSF4, TPM2, TRAM1L1, TREX2, TRIM72, TSKS, TSPAN8, TTC9C, TYRP1, VTCN1, WDR25, XPNPEP2, XTBD1, ZCCHC12,
ZCWPW1, ZNF804B, ZSCAN16
